Organism: Homo sapiens
Source: Enrichr library LINCS L1000 Chem Pert
Set type: genes differentially expressed after treatment with a drug or compound
Resource: https://clue.io/

Up-regulated or higher (43):
- ABHD4 (abhydrolase domain containing 4, N-acyl phospholipase B)
- ACP5 (acid phosphatase 5, tartrate resistant)
- ADA2 (adenosine deaminase 2)
- AGR2 (anterior gradient 2, protein disulphide isomerase family member)
- ANXA4 (annexin A4)
- ARID5B (AT-rich interaction domain 5B)
- ASPN (asporin)
- ATF3 (activating transcription factor 3)
- C6orf62 (chromosome 6 open reading frame 62)
- CBR3 (carbonyl reductase 3)
- CCL18 (C-C motif chemokine ligand 18)
- CCNG2 (cyclin G2)
- CDKN1B (cyclin dependent kinase inhibitor 1B)
- CHIC2 (cysteine rich hydrophobic domain 2)
- CHRDL1 (chordin like 1)
- CITED2 (Cbp/p300 interacting transactivator with ED-rich tail 2)
- CLEC2B (C-type lectin domain family 2 member B)
- CMAHP (cytidine monophospho-N-acetylneuraminic acid hydroxylase, pseudogene)
- EGR1 (early growth response 1)
- FAM13A (family with sequence similarity 13 member A)
- GPNMB (glycoprotein nmb)
- GULP1 (GULP PTB domain containing engulfment adaptor 1)
- HS3ST2 (heparan sulfate-glucosamine 3-sulfotransferase 2)
- IFITM1 (interferon induced transmembrane protein 1)
- KRT17 (keratin 17)
- LDB2 (LIM domain binding 2)
- LUM (lumican)
- NRN1 (neuritin 1)
- NUPR1 (nuclear protein 1, transcriptional regulator)
- OPN3 (opsin 3)
- PRR15L (proline rich 15 like)
- RGS5 (regulator of G protein signaling 5)
- SELENOP (selenoprotein P)
- SESN1 (sestrin 1)
- SST (somatostatin)
- TFAP2B (transcription factor AP-2 beta)
- TFPI (tissue factor pathway inhibitor)
- TMEM135 (transmembrane protein 135)
- TMT1A (thiol methyltransferase 1A)
- TNFSF10 (TNF superfamily member 10)
- TSC22D3 (TSC22 domain family member 3)
- TSPAN8 (tetraspanin 8)
- TXNIP (thioredoxin interacting protein)

Down-regulated or lower (47):
HS3ST1, CDC25A, S100A8, SERPINB2, CX3CR1, KANK1, CD9, SORBS1, IL1B, SPRR3, DLG5, TLE1, NID1, CP, CHD7, ITGA5, APOC2, CXCL9, JMJD6, ATP2A2, RRS1, ID1, HAS2, PI3, LEF1,
MAT2A, THAP11, CCNE2, CSTA, SERPINA1, SERPINA5, NACC2, B4GALT5, PRKCA, PRKCD, UGDH, PFKFB3, ZMIZ1, TGFBI, EPB41L3, CSF2RB, GRIA2, AKAP12, RTN1, CCND1, GAD1, CLU

Gene set: LJP006 HME1 3H-GDC-0941-3.33
